Organism: Homo sapiens
Source: Harmonizome dataset CMAP Signatures of Differentially Expressed Genes for Small Molecules
Set type: small molecule perturbation
Association: gene-small molecule associations by differential expression of gene following small molecule perturbation
Measurement: gene expression by microarray

Increased expression (99):
- ACTN2 (actinin alpha 2)
- AGAP2 (ArfGAP with GTPase domain, ankyrin repeat and PH domain 2)
- AGFG2 (ArfGAP with FG repeats 2)
- AHI1 (Abelson helper integration site 1)
- AKAP8L (A-kinase anchoring protein 8 like)
- ALDOB (aldolase, fructose-bisphosphate B)
- ALOX5 (arachidonate 5-lipoxygenase)
- AQP9 (aquaporin 9)
- ARHGEF10 (Rho guanine nucleotide exchange factor 10)
- ATP6V0A1 (ATPase H+ transporting V0 subunit a1)
- BCL9 (BCL9 transcription coactivator)
- BIN1 (bridging integrator 1)
- BMP7 (bone morphogenetic protein 7)
- BORCS6 (BLOC-1 related complex subunit 6)
- BTF3P11 (basic transcription factor 3 pseudogene 11)
- CACNB1 (calcium voltage-gated channel auxiliary subunit beta 1)
- CBFA2T2 (CBFA2/RUNX1 partner transcriptional co-repressor 2)
- CDC14B (cell division cycle 14B)
- CDK10 (cyclin dependent kinase 10)
- CHRM3 (cholinergic receptor muscarinic 3)
- CLCN4 (Cl-/H+ antiporter 4)
- CLEC4A (C-type lectin domain family 4 member A)
- COL1A1 (collagen type I alpha 1 chain)
- CR1 (complement C3b/C4b receptor 1 (Knops blood group))
- CSF1 (colony stimulating factor 1)
- CYLD (CYLD lysine 63 deubiquitinase)
- DDR1 (discoidin domain receptor tyrosine kinase 1)
- DNAJB2 (DnaJ heat shock protein family (Hsp40) member B2)
- DPEP2 (dipeptidase 2)
- DPP4 (dipeptidyl peptidase 4)
- EHD1 (EH domain containing 1)
- EPS8L1 (EPS8 signaling adaptor L1)
- FABP3 (fatty acid binding protein 3)
- FCN3 (ficolin 3)
- GGA3 (golgi associated, gamma adaptin ear containing, ARF binding protein 3)
- GM2A (ganglioside GM2 activator)
- GPR153 (G protein-coupled receptor 153)
- GPX2 (glutathione peroxidase 2)
- HHLA1 (HHLA1 neighbor of OC90)
- HIC2 (HIC ZBTB transcriptional repressor 2)
- HPD (4-hydroxyphenylpyruvate dioxygenase)
- IGL (immunoglobulin lambda locus)
- IL5RA (interleukin 5 receptor subunit alpha)
- INHBA (inhibin subunit beta A)
- KCNJ5 (potassium inwardly rectifying channel subfamily J member 5)
- KDELR3 (KDEL endoplasmic reticulum protein retention receptor 3)
- KDM4B (lysine demethylase 4B)
- KHK (ketohexokinase)
- KLHL36 (kelch like family member 36)
- KPLCE (KPRP N-terminal and LCE C-terminal like protein)
- LHPP (phospholysine phosphohistidine inorganic pyrophosphate phosphatase)
- LINC00260 (long independently transcribed non-coding RNA 260)
- LMF1 (lipase maturation factor 1)
- MAPK8IP3 (mitogen-activated protein kinase 8 interacting protein 3)
- MASP1 (MBL associated serine protease 1)
- MCPH1 (microcephalin 1)
- MGAT5 (alpha-1,6-mannosylglycoprotein 6-beta-N-acetylglucosaminyltransferase)
- MIOS (meiosis regulator for oocyte development)
- MRNIP (MRN complex interacting protein)
- MSRB2 (methionine sulfoxide reductase B2)
- MUC3B (mucin 3B, cell surface associated)
- MUC8 (mucin 8)
- NCAN (neurocan)
- NCOR2 (nuclear receptor corepressor 2)
- NIPAL2 (NIPA like domain containing 2)
- NOP16 (NOP16 nucleolar protein)
- NPTX1 (neuronal pentraxin 1)
- NR4A2 (nuclear receptor subfamily 4 group A member 2)
- PCBP3 (poly(rC) binding protein 3)
- PDE11A (phosphodiesterase 11A)
- PDLIM5 (PDZ and LIM domain 5)
- PER3 (period circadian regulator 3)
- PGLYRP1 (peptidoglycan recognition protein 1)
- PLEKHA6 (pleckstrin homology domain containing A6)
- PLIN2 (perilipin 2)
- PLXDC1 (plexin domain containing 1)
- PON1 (paraoxonase 1)
- PVR (PVR cell adhesion molecule)
- QPCTL (glutaminyl-peptide cyclotransferase like)
- RAB3D (RAB3D, member RAS oncogene family)
- RAB6B (RAB6B, member RAS oncogene family)
- SEZ6L2 (seizure related 6 homolog like 2)
- SIN3B (SIN3 transcription regulator family member B)
- SLC1A7 (solute carrier family 1 member 7)
- SLC4A4 (solute carrier family 4 member 4)
- SORBS3 (sorbin and SH3 domain containing 3)
- SOX4 (SRY-box transcription factor 4)
- SP100 (SP100 nuclear body protein)
- SSPN (sarcospan)
- ST7L (suppression of tumorigenicity 7 like)
- TFF2 (trefoil factor 2)
- THBS1 (thrombospondin 1)
- TMEM53 (transmembrane protein 53)
- TMLHE (trimethyllysine hydroxylase, epsilon)
- TP63 (tumor protein p63)
- TPM3 (tropomyosin 3)
- TRIM3 (tripartite motif containing 3)
- TRPM8 (transient receptor potential cation channel subfamily M member 8)
- XPNPEP1 (X-prolyl aminopeptidase 1)

Decreased expression (97):
ABCA7, ADGRG2, ADTRP, AICDA, AIM2, AMDHD2, BCAR3, BCAS3, BMP15, BPNT2, BTBD8, CAPN5, CCDC71, CCL20, CD1C, CDK3, CLCN5, CNTN1, COLEC12, COPG2IT1, CPTP, CRABP2, CRY2, CUX2, DDN,
DEAF1, DGKE, DPY19L2P2, DSPP, EEF2KMT, EHHADH, ERCC6, EXO5, FAM86C1P, FBXO22, FRMD1, GAA, GABRB2, GDAP1, GID4, GNG4, GSDME, HCN4, HTRA1, IFNA17, IGFBP4, IL11RA, INA, KIR2DS1, KLRG1,
KMT5A, LIMS2, LOC100286895, LRCH1, LRP2, MAB21L4, MGAT4A, MMP3, NPFFR1, OR2B6, P2RY1, PCK1, PGCKA1, PHACTR1, PHOX2A, PITX2, PPM1H, PPP1R3C, PRAF2, PRKCE, PRSS12, PSG4, RANBP17, RCAN3, S100A13,
SAA4, SCUBE2, SEC14L5, SERPINE2, SLC10A1, SLC16A6, SLC17A2, SOX12, SOX21, SP140, TAF13, TAOK1, TBC1D17, TNFAIP2, TSPOAP1, TTLL1, URGCP, USB1, ZNF205, ZNF552, ZNF695, ZNF816

Gene set: estradiol-6200
